Set: Transcriptome Analysis Mr1 Reactive GSE81063 1
Species: Homo sapiens
Database: Enrichr library RNAseq Automatic GEO Signatures Human
Study: GSE81063
Set type: genes differentially expressed between conditions of a GEO RNA-seq study

Up-regulated or higher (250):
MB21D2, SEMA4A, SAMSN1, ADGRG5, SERPINB9, TPI1, IFNG, ZBTB32, MYB, IPMK, GATA3, UBA5, MYDGF, PFKP, PDIA4, SMAD2, SLC26A6, RIMKLA, TFRC, EVI5, ADAMTS14, RPN1, PTPN3, GSPT1, AHI1,
STX11, PLAGL2, TSPAN17, PGAM1, GADD45B, SLC2A3, HSPA5, NEMP1, SDC4, CREB3, AUH, GPI, CSF2, SDF2L1, PLAUR, PDIA3, EIF4ENIF1, TNFRSF9, SEC61G, CSF1, SLC41A2, HMGB3P32, LDHA, PFKFB4, GZMA,
RYBP, DARS1, TMPRSS3, ANP32E, GLB1, CDK6, DNAJA1, SYTL3, RNF19A, SFI1, TCTN3, PDE4D, TCAF1, BLTP3B, VEGFA, TNFRSF8, SLC39A14, CHSY1, CD59, CSRNP1, POFUT4, PKM, LONP1, GAPDH, CCDC47,
AARS1, CISH, PDIA6, LYST, GPR137B, MTHFD2, CCDC71L, TNFRSF4, PLEKHA8, MIF, OSM, IL1RAP, NINJ1, WARS1, CTTN, HIF1A, MIIP, VCAM1, DUSP5, MIMS2, COX7A2P1, ZNF292, BCL2, PMCH, MBOAT7,
TREX1, SH2D2A, NAMPT, SLC7A1, NCR3LG1, CERS5, ENO1, HYOU1, BNIP3L, NCOA3, MTFP1, PHLDA1, PPME1, MICAL2, EBI3, CRTAM, NACC1, BNIP3, BIRC3, FOXO1, SLC39A8, P4HA1, SIPA1L1, PSME2, DUSP4,
PMAIP1, STARD4, BPNT2, BHLHE40, FAM162A, EHBP1L1, KIF3A, SEC24D, HLA-K, CERCAM, ZNF267, LDHAP4, JUND, EPOP, IL5, INSIG1, NCKIPSD, HILPDA, SLC43A3, CASP7, NFIL3, NR4A3, FAM3C2P, MPI, DDIT4,
PPIP5K1, ENO2, CTNNA1, SQLE, ZC3H12C, ARLN, FOSL2, ANKRD33B, PGM1, KCTD11, TRAK1, SERPINB8, AGRN, PFKFB3, SHB, PLOD1, IL2RA, STAT5A, OTUD4, NDUFV2, SPRY1, ABTB2, IL1RN, VSIG10L, UTP25,
TLE2, USP37, LMAN1, ATP13A3, SCD, PPP1R3B, SREBF2, PGK1, HK2, DOT1L, COXFA4L3, LIMA1, SEC11C, AK4, SLC35F2, P2RX5, GNRHR2P1, GLA, MFSD2A, HBS1L, NOP58, DNAJC25, PPFIA4, ALDOA, MAGT1,
MZB1, KIF3B, VDR, STAT3, NDFIP2, PDK1, BACH2, HOMER2, SRGN, TRABD2A, IER3, IRF4, FAM53B, ICAM1, VTI1B, FOXP3, LRRC8B, GPX4, LINS1, ZDHHC9, IMPDH1, CALR, SLC9A7, P4HA2, EPB41L4B,
BZW1, ERI1, TXNDC11, MNMIP1, GOLGA2P7, PIM3, NOP14, ARG2, SVIL2P, DUSP6, ZBED2, RP11-465B22.3, IL4R, GBE1, IL13, BCL2L1, CCDC6, HLF, SIAH2, EPAS1, SNX9, CAMK1, REL, ALDOC, BEND5

Down-regulated or lower (250):
KLRK1, CDKN2D, NLRC3, PPP1R18, MYL12A, RAB37, KLHL21, KLHL6, PXN, GPD1L, RGS18, ANLN, PIP4K2A, USP25, ZNF33B, JMJD7-PLA2G4B, TNFSF12, FAM131B, CDCA3, SLF1, ADAT1, HMMR, COG4, ADARB2, TTC39B,
SMYD2, TACC3, RP11-949J7.8, STARD9, KCNQ1, MSL3, TMEM175, LRRC37A4P, SYNRG, ASPM, PRRC2B, ZNF541, TBC1D10C, DOCK8, HIP1, SLFN14, FITM2, LAIR1, FAM231D, MALT1, BBS2, MLXIP, AC013264.1, SAP25, MGAT4A,
UBXN11, SPNS2, PRMT2, SLAMF8, CD101, PIK3IP1, ABTB1, GIMAP8, C1QTNF6, VIM, RNF44, KIF14, PDE7A, FAM111A, HSD17B11, HEATR9, CD3G, C12orf42, TMTC4, STAG3L3, LPCAT4, ARHGAP9, GLIPR1, ITM2B, ZNF276,
MCUB, GIMAP7, ZNF652, SYNE1, RP11-763B22.3, XXBAC-BCX105D18.9, ZNF449, SLFN5, NKD1, ZNF641, MTERF4, TNFRSF10A, GPSM3, SNHG28, SYNJ2BP, HJURP, TROAP, MICAL1, AC241585.1, TRMO, CSAD, EPB41, SORL1, NMT2, RASSF1,
RGL2, PLEKHO1, RP11-495P10.10, STN1, KIAA0825, AC090094.1, FOXM1, APOBR, ENGASE, IL11RA, LIMD2, TTC9, GAS6, PLCH2, LZTS1, PLK1, FCMR, GPA33, ARHGEF3, TMEM50B, KIF22, NEURL1B, RASSF3, MYLIP, PAQR8,
AL034550.1, KIAA1549L, KIF21B, LY9, NABP1, STK38, CARF, PDLIM2, CCL3L3, KCTD7, ADRB2, BBC3, LTB, CTD-3092A11.1, CDH23, FCRL6, ADA2, NBPF15, GPR68, SPNS3, PLXNA4, CORO1B, NMUR1, SENP7, RASA3,
BIN2, ANXA2R, VPS9D1, NLRP1, TSPAN32, SUN2, C21orf58, LYSMD2, MEGF6, SMIM14, FLOT2, SLC24A3, SMIM29, TPRG1L, EVL, MAP4K4, HERC1, TMX4, GYG1, KIF18B, GCNT1, OLFM2, RP11-632K20.7, NIN, NCAM1,
DYRK2, ATM, RBL2, NR1D2, PRCD, IL24, SOS1, PPOX, PCMTD2, C16orf54, EPHA4, STK17A, S100A4, ATP10A, AKTIP, PVRIG, UPF3A, PARP8, TNFSF8, IGLV3-9, TMEM42, FAM8A1, PCYOX1L, LTB4R, NBPF19,
TMOD2, ARL4C, BCR, GNAO1, PLEKHF1, CIT, ABCA7, CA10, HCG27, RCBTB2, ATP10D, SLC39A10, SMIM10L2A, FGD3, AC027682.1, KNL1, ARHGAP4, AQP3, GPR152, TRIM66, TC2N, BTG1, LAPTM5, PAN2, RASGRP2,
AHSA2P, TBCC, NBEAL2, MGAT3, SIGIRR, CH17-260O16.1, PER3, MAP2K6, SUSD1, PRC1, ATP8A1, TRPV2, ABCC5, ABCG1, PLA2G4B, ACCS, EEIG1, TMEM229B, ABLIM1, RP1-283E3.4, ADHFE1, CHMP7, FAM78A, KLF6, C11orf21
